CRCGN015_MCF10A.WT.HP_24H:L18
Homo sapiens, Harmonizome dataset Carcinogenome Chemical Perturbation Carcinogenicity Signatures

2,3-dibromo-1-propanol 11.2 um perturbation at 24 h in MCF10A.WT.HP (Carcinogenome)

Set type: small molecule perturbation
Association: gene-small molecule perturbation associations by differential expression of gene following small molecule perturbation
Measurement: gene expression by L1000 assay

Increased expression (12):
MAMLD1, SIRT3, CHMP6, COMP, SLC37A4, OXLD1, TTC19, TRIM6-TRIM34, CHRNB1, SESN1, PEX11A, SLC16A6

Decreased expression (17):
- ADI1 (acireductone dioxygenase 1)
- NRIP1 (nuclear receptor interacting protein 1)
- RGS2 (regulator of G protein signaling 2)
- TRAPPC3 (trafficking protein particle complex subunit 3)
- MSN (moesin)
- ITFG1 (integrin alpha FG-GAP repeat containing 1)
- BASP1 (brain abundant membrane attached signal protein 1)
- MAP7D1 (MAP7 domain containing 1)
- DNTTIP2 (deoxynucleotidyltransferase terminal interacting protein 2)
- HSPA1A (heat shock protein family A (Hsp70) member 1A)
- VDAC1 (voltage dependent anion channel 1)
- STK25 (serine/threonine kinase 25)
- MRPS15 (mitochondrial ribosomal protein S15)
- ASAP2 (ArfGAP with SH3 domain, ankyrin repeat and PH domain 2)
- DUSP6 (dual specificity phosphatase 6)
- TGFB3 (transforming growth factor beta 3)
- CDCP1 (CUB domain containing protein 1)
